Organism: Homo sapiens
Source: Enrichr library Proteomics Drug Atlas 2023
Set type: proteins whose abundance changes after treatment with a compound
Resource: https://www.nature.com/articles/s41587-022-01539-0

Up-regulated or higher (146):
- ABCA3 (ATP binding cassette subfamily A member 3)
- ABCB6 (ATP binding cassette subfamily B member 6 (LAN blood group))
- ABCC5 (ATP binding cassette subfamily C member 5)
- ADGRG1 (adhesion G protein-coupled receptor G1)
- AK1 (adenylate kinase 1)
- APOBEC3C (apolipoprotein B mRNA editing enzyme catalytic subunit 3C)
- APOBEC3F (apolipoprotein B mRNA editing enzyme catalytic subunit 3F)
- ARG2 (arginase 2)
- ASTE1 (asteroid structure-specific endonuclease 1)
- B3GNT3 (UDP-GlcNAc:betaGal beta-1,3-N-acetylglucosaminyltransferase 3)
- BAX (BCL2 associated X, apoptosis regulator)
- BCORL1 (BCL6 corepressor like 1)
- CCN1 (cellular communication network factor 1)
- CCND3 (cyclin D3)
- CCNE1 (cyclin E1)
- CDCA3 (cell division cycle associated 3)
- CDCA5 (cell division cycle associated 5)
- CDKN1A (cyclin dependent kinase inhibitor 1A)
- CEP68 (centrosomal protein 68)
- CHKB (choline kinase beta)
- CHST3 (carbohydrate sulfotransferase 3)
- CIC (capicua transcriptional repressor)
- CKAP2 (cytoskeleton associated protein 2)
- CMBL (carboxymethylenebutenolidase homolog)
- COQ8A (coenzyme Q8A)
- CPA4 (carboxypeptidase A4)
- CRYBG2 (crystallin beta-gamma domain containing 2)
- CSRP2 (cysteine and glycine rich protein 2)
- CYP1A1 (cytochrome P450 family 1 subfamily A member 1)
- DDB2 (damage specific DNA binding protein 2)
- DENND4B (DENN domain containing 4B)
- DGKA (diacylglycerol kinase alpha)
- DNAJB5 (DnaJ heat shock protein family (Hsp40) member B5)
- DNASE1L1 (deoxyribonuclease 1 like 1)
- DUSP5 (dual specificity phosphatase 5)
- E2F7 (E2F transcription factor 7)
- ENO1 (enolase 1)
- EPN3 (epsin 3)
- EPS8L2 (EPS8 signaling adaptor L2)
- F5 (coagulation factor V)
- FAS (Fas cell surface death receptor)
- FBLIM1 (filamin binding LIM protein 1)
- FBXL8 (F-box and leucine rich repeat protein 8)
- FDXR (ferredoxin reductase)
- FGFBP1 (fibroblast growth factor binding protein 1)
- FHL2 (four and a half LIM domains 2)
- FITM2 (fat storage inducing transmembrane protein 2)
- FOSL2 (FOS like 2, AP-1 transcription factor subunit)
- FOXM1 (forkhead box M1)
- FTL (ferritin light chain)
- FUCA1 (alpha-L-fucosidase 1)
- GALNT5 (polypeptide N-acetylgalactosaminyltransferase 5)
- GBA2 (glucosylceramidase beta 2)
- GCH1 (GTP cyclohydrolase 1)
- GGT1 (gamma-glutamyltransferase 1)
- GLUL (glutamate-ammonia ligase)
- ICAM5 (intercellular adhesion molecule 5)
- IFI30 (IFI30 lysosomal thiol reductase)
- IKBIP (IKBKB interacting protein)
- INCENP (inner centromere protein)
- ISG15 (ISG15 ubiquitin like modifier)
- JUN (Jun proto-oncogene, AP-1 transcription factor subunit)
- LAMA3 (laminin subunit alpha 3)
- LAMB2 (laminin subunit beta 2)
- LAMB3 (laminin subunit beta 3)
- LIG1 (DNA ligase 1)
- LRATD2 (LRAT domain containing 2)
- LTBP4 (latent transforming growth factor beta binding protein 4)
- MAFF (MAF bZIP transcription factor F)
- MAFK (MAF bZIP transcription factor K)
- MDM2 (MDM2 proto-oncogene)
- MICB (MHC class I polypeptide-related sequence B)
- MNX1 (motor neuron and pancreas homeobox 1)
- MORC4 (MORC family CW-type zinc finger 4)
- MYH2 (myosin heavy chain 2)
- MYL9 (myosin light chain 9)
- NDOR1 (NADPH dependent diflavin oxidoreductase 1)
- NDRG1 (N-myc downstream regulated 1)
- NEU1 (neuraminidase 1)
- NOTCH3 (notch receptor 3)
- NR1D2 (nuclear receptor subfamily 1 group D member 2)
- NR4A2 (nuclear receptor subfamily 4 group A member 2)
- NRBP2 (nuclear receptor binding protein 2)
- OASL (2'-5'-oligoadenylate synthetase like)
- OPLAH (5-oxoprolinase, ATP-hydrolysing)
- PCMTD2 (protein-L-isoaspartate (D-aspartate) O-methyltransferase domain containing 2)
- PDLIM3 (PDZ and LIM domain 3)
- PLIN2 (perilipin 2)
- PLK2 (polo like kinase 2)
- PML (PML nuclear body scaffold)
- POLH (DNA polymerase eta)
- PPM1D (protein phosphatase, Mg2+/Mn2+ dependent 1D)
- PPP1R3D (protein phosphatase 1 regulatory subunit 3D)
- PSMB9 (proteasome 20S subunit beta 9)
- PSTPIP2 (proline-serine-threonine phosphatase interacting protein 2)
- RAET1G (retinoic acid early transcript 1G)
- RASAL1 (RAS protein activator like 1)
- RBMXL1 (RBMX like 1)
- RETSAT (retinol saturase)
- RIN1 (Ras and Rab interactor 1)
- RINL (Ras and Rab interactor like)
- RRM2B (ribonucleotide reductase regulatory TP53 inducible subunit M2B)
- RRN3 (RNA polymerase I transcription factor RRN3)
- SAC3D1 (SAC3 domain containing 1)
- SDC4 (syndecan 4)
- SEC14L2 (SEC14 like lipid binding 2)
- SERPINB5 (serpin family B member 5)
- SERPINE1 (serpin family E member 1)
- SFN (stratifin)
- SHFL (shiftless antiviral inhibitor of ribosomal frameshifting)
- SKP2 (S-phase kinase associated protein 2)
- SLC12A4 (solute carrier family 12 member 4)
- SLC5A3 (solute carrier family 5 member 3)
- SMTN (smoothelin)
- SPIN2B (spindlin family member 2B)
- SULF2 (sulfatase 2)
- SUPT7L (SPT7 like, STAGA complex subunit gamma)
- SYBU (syntabulin)
- SYT17 (synaptotagmin 17)
- SYTL1 (synaptotagmin like 1)
- TAP1 (transporter 1, ATP binding cassette subfamily B member)
- TEP1 (telomerase associated protein 1)
- TFAP2C (transcription factor AP-2 gamma)
- TGM2 (transglutaminase 2)
- THAP9 (THAP domain containing 9)
- TIGAR (TP53 induced glycolysis regulatory phosphatase)
- TK1 (thymidine kinase 1)
- TMEM63B (transmembrane protein 63B)
- TNFRSF10B (TNF receptor superfamily member 10b)
- TNKS2 (tankyrase 2)
- TP53 (tumor protein p53)
- TP53I3 (tumor protein p53 inducible protein 3)
- TREX1 (three prime repair exonuclease 1)
- TRIAP1 (TP53 regulated inhibitor of apoptosis 1)
- TRIM21 (tripartite motif containing 21)
- TRIM3 (tripartite motif containing 3)
- TROAP (trophinin associated protein)
- TST (thiosulfate sulfurtransferase)
- TTC33 (tetratricopeptide repeat domain 33)
- TUBA4A (tubulin alpha 4a)
- YPEL5 (yippee like 5)
- ZBED2 (zinc finger BED-type containing 2)
- ZMAT3 (zinc finger matrin-type 3)
- ZNF451 (zinc finger protein 451)
- ZNF503 (zinc finger protein 503)
- ZNF552 (zinc finger protein 552)

Down-regulated or lower (144):
- AEN (apoptosis enhancing nuclease)
- AKIRIN2 (akirin 2)
- AMD1 (adenosylmethionine decarboxylase 1)
- ANAPC16 (anaphase promoting complex subunit 16)
- ANKEF1 (ankyrin repeat and EF-hand domain containing 1)
- APBB2 (amyloid beta precursor protein binding family B member 2)
- APP (amyloid beta precursor protein)
- ATF6B (activating transcription factor 6 beta)
- AZIN1 (antizyme inhibitor 1)
- BAIAP2 (BAR/IMD domain containing adaptor protein 2)
- BMS1 (BMS1 ribosome biogenesis factor)
- BRIX1 (biogenesis of ribosomes BRX1)
- BYSL (bystin like)
- CBX6 (chromobox 6)
- CCDC137 (coiled-coil domain containing 137)
- CCDC170 (coiled-coil domain containing 170)
- CCDC18 (coiled-coil domain containing 18)
- CCDC59 (coiled-coil domain containing 59)
- CDC6 (cell division cycle 6)
- CDCA4 (cell division cycle associated 4)
- CDCA7 (cell division cycle associated 7)
- CDK14 (cyclin dependent kinase 14)
- CDT1 (chromatin licensing and DNA replication factor 1)
- CELSR3 (cadherin EGF LAG seven-pass G-type receptor 3)
- CEP57 (centrosomal protein 57)
- CMIP (c-Maf inducing protein)
- CYP4V2 (cytochrome P450 family 4 subfamily V member 2)
- DCAF13 (DDB1 and CUL4 associated factor 13)
- DDX24 (DEAD-box helicase 24)
- DDX27 (DEAD-box helicase 27)
- DDX52 (DExD-box helicase 52)
- DDX54 (DEAD-box helicase 54)
- DDX56 (DEAD-box helicase 56)
- DEAF1 (DEAF1 transcription factor)
- DNTTIP2 (deoxynucleotidyltransferase terminal interacting protein 2)
- DUSP6 (dual specificity phosphatase 6)
- E2F2 (E2F transcription factor 2)
- E4F1 (E4F transcription factor 1)
- EBNA1BP2 (EBNA1 binding protein 2)
- EGR1 (early growth response 1)
- EREG (epiregulin)
- FAM117B (family with sequence similarity 117 member B)
- FAM20C (FAM20C golgi associated secretory pathway kinase)
- FBXO5 (F-box protein 5)
- FCF1 (FCF1 rRNA-processing protein)
- G2E3 (G2/M-phase specific E3 ubiquitin protein ligase)
- GNL2 (G protein nucleolar 2)
- GNL3 (G protein nucleolar 3)
- GTF2IRD1 (GTF2I repeat domain containing 1)
- H1-2 (H1.2 linker histone, cluster member)
- H1-3 (H1.3 linker histone, cluster member)
- HDAC4 (histone deacetylase 4)
- HIVEP2 (HIVEP zinc finger 2)
- HS6ST2 (heparan sulfate 6-O-sulfotransferase 2)
- ID1 (inhibitor of DNA binding 1)
- IFRD1 (interferon related developmental regulator 1)
- ING2 (inhibitor of growth family member 2)
- IRF2 (interferon regulatory factor 2)
- ISG20L2 (interferon stimulated exonuclease gene 20 like 2)
- ITPRIPL2 (ITPRIP like 2)
- KCNK5 (potassium two pore domain channel subfamily K member 5)
- KCTD5 (potassium channel tetramerization domain containing 5)
- KLHL21 (kelch like family member 21)
- KMT5A (lysine methyltransferase 5A)
- LENG9 (leukocyte receptor cluster member 9)
- LIAS (lipoic acid synthetase)
- LRP11 (LDL receptor related protein 11)
- LTV1 (LTV1 ribosome biogenesis factor)
- MMADHC (metabolism of cobalamin associated D)
- MRTFA (myocardin related transcription factor A)
- NDFIP1 (Nedd4 family interacting protein 1)
- NECTIN3 (nectin cell adhesion molecule 3)
- NES (nestin)
- NIFK (nucleolar protein interacting with the FHA domain of MKI67)
- NOL6 (nucleolar protein 6)
- NOL7 (nucleolar protein 7)
- NOP16 (NOP16 nucleolar protein)
- NOP53 (NOP53 ribosome biogenesis factor)
- NR1D1 (nuclear receptor subfamily 1 group D member 1)
- NSA2 (NSA2 ribosome biogenesis factor)
- ODC1 (ornithine decarboxylase 1)
- PDCD11 (programmed cell death 11)
- PNO1 (partner of NOB1 homolog)
- PPP1R10 (protein phosphatase 1 regulatory subunit 10)
- PRKCH (protein kinase C eta)
- PSRC1 (proline and serine rich coiled-coil 1)
- PTPRK (protein tyrosine phosphatase receptor type K)
- PUM3 (pumilio RNA binding family member 3)
- PWWP3A (PWWP domain containing 3A, DNA repair factor)
- RAI1 (retinoic acid induced 1)
- RASSF1 (Ras association domain family member 1)
- RBM19 (RNA binding motif protein 19)
- RBM28 (RNA binding motif protein 28)
- RBM34 (RNA binding motif protein 34)
- RFX3 (regulatory factor X3)
- RGS3 (regulator of G protein signaling 3)
- RHOBTB3 (Rho related BTB domain containing 3)
- RIOK2 (RIO kinase 2)
- RIOK3 (RIO kinase 3)
- RNF146 (ring finger protein 146)
- RPF1 (ribosome production factor 1 homolog)
- RPGRIP1L (RPGRIP1 like)
- RPL7L1 (ribosomal protein L7 like 1)
- RPS19BP1 (ribosomal protein S19 binding protein 1)
- RPUSD1 (RNA pseudouridine synthase domain containing 1)
- RRP12 (ribosomal RNA processing 12 homolog)
- RRP36 (ribosomal RNA processing 36)
- RRP7A (ribosomal RNA processing 7 homolog A)
- RSL1D1 (ribosomal L1 domain containing 1)
- SAPCD2 (suppressor APC domain containing 2)
- SCD (stearoyl-CoA desaturase)
- SIK2 (salt inducible kinase 2)
- SLC19A1 (solute carrier family 19 member 1)
- SLC38A10 (solute carrier family 38 member 10)
- SLC7A11 (solute carrier family 7 member 11)
- SLC7A2 (solute carrier family 7 member 2)
- SURF6 (surfeit 6)
- SYT1 (synaptotagmin 1)
- TBC1D32 (TBC1 domain family member 32)
- TCF12 (transcription factor 12)
- TIGD5 (tigger transposable element derived 5)
- TPGS1 (tubulin polyglutamylase complex subunit 1)
- TSR3 (TSR3 ribosome maturation factor)
- UBE2W (ubiquitin conjugating enzyme E2 W)
- UBOX5 (U-box domain containing 5)
- UTP11 (UTP11 small subunit processome component)
- UTP14A (UTP14A small subunit processome component)
- UTP14C (UTP14C small subunit processome component)
- UTP18 (UTP18 small subunit processome component)
- UTP20 (UTP20 small subunit processome component)
- UTP6 (UTP6 small subunit processome component)
- UVSSA (UV stimulated scaffold protein A)
- VWA1 (von Willebrand factor A domain containing 1)
- WDR46 (WD repeat domain 46)
- WDR74 (WD repeat domain 74)
- ZC3H3 (zinc finger CCCH-type containing 3)
- ZCCHC9 (zinc finger CCHC-type containing 9)
- ZFHX4 (zinc finger homeobox 4)
- ZMYND11 (zinc finger MYND-type containing 11)
- ZNF367 (zinc finger protein 367)
- ZNF385B (zinc finger protein 385B)
- ZNF696 (zinc finger protein 696)
- ZNF770 (zinc finger protein 770)
- ZRANB1 (zinc finger RANBP2-type containing 1)

Gene list: Brequinar
